Gene set: GJC1
Species: Homo sapiens
Database: Harmonizome dataset LINCS L1000 CMAP CRISPR Knockout Consensus Signatures
Description: gap junction protein, gamma 1, 45kDa. This gene is a member of the connexin gene family. The encoded protein is a component of gap junctions, which are composed of arrays of intercellular channels that provide a route for the diffusion of low molecular weight materials from cell to cell. Alternatively spliced transcript variants encoding the same isoform have been described. [provided by RefSeq, Jul 2008] (NCBI Entrez Gene Database, 10052)
Link: https://ncbi.nlm.nih.gov/gene/10052
Set type: gene perturbation
Association: gene-gene associations by differential expression of gene A following perturbation of gene B
Measurement: gene expression by L1000 assay

Increased expression (250):
S100A10, XIC, TFPI2, CA2, SPINT2, GNAS, SCGB2A2, ARG2, ZNF395, CDH1, AQP3, ASS1, H1-2, PLAAT3, SCGB2A1, ADIRF, CRABP2, CD9, ADI1, DEFB1, HMOX1, SLC2A3, CHP1, APOA1, NID2,
GPX3, PLAAT4, MDK, ENC1, KRT18, AUTS2, DCLK1, JUP, EZR, SC5D, TMSB15A, MYOF, F2RL1, PCK1, STC2, MX1, DHRS2, CRIP1, UCHL1, ADM, WASL, CA12, IKZF1, FOSL2, TFF1,
SMC1A, TRIB3, SOX17, PEG10, PRKAR2B, VPREB1, CTSV, DNTT, MIR22HG, TSPAN13, DDIT3, BTG2, SCG5, RCAN2, CDC42, EIF5A, DEPTOR, GRB14, KLF2, HLA-F, KLK5, CTNNAL1, CCND2, PCK2, SCGB1D2,
NEFH, EGR1, HLA-C, PFKP, ZNF165, MAPKAPK5, GSR, TIMM8B, TUFT1, IL6R, YPEL5, SYCP2, SMAD3, FZD5, MAST4, EPCAM, KRT19, NKX3-1, ZNF91, H2BC12, SST, TOB1, FBXO11, VAMP8, PPP1R13B,
ATP6V1B1, NLRP2, PRSS8, CTBP2, TNFRSF10B, ODC1, GATA6, EIF2S3, PCNA, ZBTB10, CHST15, REG3A, DEFA5, ARSL, PFKFB3, TENT5C, CCN5, PEG3, FAM117A, KRT8, FOLR1, PCOLCE2, PLA2G2A, LRP4, ACKR3,
TPD52L1, ARMCX2, NMU, HLA-B, UBA1, CHMP6, CLGN, ACLY, VLDLR, CHN2, TAC1, NEU1, IGLL1, NR4A2, E2F2, SI, CHMP4A, PPFIBP1, INA, CXADR, NDUFB2, GMPR, SLC3A1, PBLD, S100A4,
NVL, PSMB9, SLC16A4, NSG1, AKIRIN1, SCNN1A, ZNF43, PSMA7, USP3, CD79B, SLC25A13, GREB1, FA2H, DPP4, DSP, ACP3, CRABP1, GARS1, AK4, AMDHD2, THSD7A, CES1, BACH2, IGF1R, TAP1,
AMIGO2, GSN, ATP1B3, TMBIM1, RREB1, DEGS1, RNF167, PLK2, PGF, TXNIP, RRAGC, MUC2, SCUBE2, FOXO1, SERINC5, HIC2, MAGED2, QPRT, MYL6, FNBP1L, BANK1, CYBA, MGAM, TMEM185B, GPR88,
EFNB2, RETREG1, TPD52L2, JAM3, RESF1, MCAM, RABGAP1L, SARAF, HCP5, PPP1CA, KLK3, JUND, GOLGA8A, TOX, B4GALT1, TAX1BP3, HEXA, PDE10A, PLAAT1, ABAT, FNDC3B, ATP5MG, CEACAM8, OLFM4, ATP6V1E1,
DEFA6, RBPMS, TGFBR3, GALNT14, GPR20, MAP1LC3B, COBLL1, ADAMTS1, CSTA, CX3CR1, MBL2, PLPPR1, ZNF423, GRN, MGAT4A, GPD1L, NPY, SLC37A1, DYNLRB1, CASP10, IDH3B, ST14, CCT5, AAMDC, PRDX2

Decreased expression (249):
RPS4Y1 KDM5D EIF1AY POSTN MMP12 SRGN MOXD1 CCN2 DDX3Y COL3A1 HPGD SERPINF1 C1QA BGN NFKBIE ZEB1 FZD6 LZTFL1 CEL SIRT3 IKBKE MMP7 HOPX DKK1 MCOLN1
C1S RARRES1 TIMP3 CLDN10 ZNF589 GLUL CCP110 TMEM158 LGALS13 STEAP3 KCNN4 CCL18 NFATC3 CXCL13 NR2F1 ASCL1 C4BPA C1QB OLFM1 SFTPA2 GATM PODXL C1R RARRES2 BCL2A1
CHI3L1 COL6A3 CD163 CSRP3 RAMP1 NID1 DST ASPN NTRK2 AXL LUM KYNU A2M ADGRG2 FCGR3B ITPRID2 MARCKSL1 LGALS1 EMC2 NFE2L3 SUB1 CEMIP TBX2 LY96 DCN
TAGLN CHPT1 ACSL5 CCL19 MYBPC1 FABP7 ADAM28 SDC3 MREG CXCL12 ID1 TLR4 TESC PLN COQ8A FMO2 SFTPB TMEM45A MGLL APOD NEBL MS4A4A XYLT1 RFTN1 TFRC
ZNF185 SPRY2 LYZ PLXNC1 MUC5B ANGEL2 CSF2RB RNASE6 PLAU UBE2N CDC45 RGS1 NCK1 GAS1 CD48 HMGA1 CADPS2 MAGEA3 GABRP GNA14 RPS6KA2 AGT TGM2 CD59 PCOLCE
CCL21 CDK14 SLCO2B1 SIM2 SLC26A2 CXCL8 PSMD10 CETN2 NPL ATP2A2 NR2F2 MTA1 PPP1R3C PRRX1 LCK PTCH1 NPAS2 NES IFT81 CD300A TRIM14 PLA2G7 TYMP HLA-DPA1 WFDC1
CDC50A LRP1 KIFAP3 CPOX ALCAM ADCY3 WNT5A EMP1 DNASE1L3 TNFAIP6 CYP1B1 MYB STK38L PPIF WIF1 DMD MS4A6A SPOCK1 FXYD6 SPRY4 NACC2 ZCCHC24 CEP170 MTERF3 SERPINB5
AQP9 COL5A2 CLEC7A INHBA QKI SIPA1L1 FDXR NSDHL SATB2 RAPSN SH2B3 MARCO CDK5R1 AZIN1 NKTR PLA1A HEY1 TACC1 TLR2 PTDSS1 CEP15 DUSP10 PCDH9 PZP TMEM176B
RELB COL5A1 SEPTIN10 TM4SF1 MGP MYBL1 DPP6 SMARCC1 APOC2 S100P SFTPC PERP PDGFRA IL27RA TLCD3A MIA ZBTB18 SKIC8 USP9Y DNA2 CEACAM5 AIF1 SLF2 CHST3 EXTL2
HSD17B6 PMP22 DYNLL1 SPAG16 TFDP1 TREM1 DGKZ ANOS1 MYL2 TTN COL1A2 SOX9 IL15RA MED13 CCNA2 TCEAL9 CYP27A1 METAP2 STMN1 FKTN FABP4 TGFB1I1 SLC6A14 PTBP2
